Gene list: Assessment Era 17A-E2 17B-E2 GSE151039 2
Species: Homo sapiens
Database: Enrichr library RNAseq Automatic GEO Signatures Human
Study: GSE151039
Set type: genes differentially expressed between conditions of a GEO RNA-seq study

Up-regulated or higher (249):
ABAT ABCA3 ABLIM3 AC009237.8 ACSL5 ADCY2 ADCY5 ADGRD1 ADGRG5 ADPRHL1 AGAP12P ALPG ALS2CL ANGPT4 ANGPTL2 ANO1 APOL1 ARRB1 ASIC1 ASPRV1 ATP8B3 B3GNT5 B3GNT6 B4GALT1 BAHCC1
BCL7A BCR BNIP5 BPIFB1 C11orf86 C14orf180 C1QTNF1 C3 C4A C4B C4orf36 CA12 CABLES2 CACNA2D2 CARD14 CASTOR3P CBFA2T3 CCL20 CD22 CD300C CD83 CD86 CDH23 CEACAM21 CGNL1
CHI3L2 CHST8 CILP CLEC4M CLUHP4 CMKLR1 COL18A1 COL22A1 CPNE2 CPNE5 CRISPLD2 CSF2RB CST5 CXCL14 CXXC5 CYP1A1 CYP1A2 CYP21A2 CYP3A4 CYP4F11 DAB2IP DAPK2 DCHS1 DENND3 DGAT2
DPEP3 DRC9 DRD2 EEF1AKMT3 ELF3 ELFN1 ERG ESRRB EXT2 FAM167A FAM222A FGD5 FGR FMOD FOS FRMD1 GABBR2 GCH1 GHRHR GJA4 GJA5 GPER1 GPRC5B GRIP2 GTF2IP13
HAVCR2 HCN4 HDAC4 HLA-DQB2 HMCN2 HOMER2 ID2 IGFL4 IGHE IGHG4 IGLVI-63 IL23A IP6K3 IQSEC3 ITGAL IVL KBTBD11 KCNK6 KCP KIAA0513 KLRC2 KRT19 KRT73 KSR1 LAPTM5
LLGL2 LOXL4 LRG1 LRRC74A MAB21L4 MAG MANEAL MAPK13 MATN1 MCF2L MDGA1 MGLL MIEF2 MMP12 MPO MPPED1 MTMR9LP MUC1 MUC21 MXD1 MYH7 MYL10 MYO15A MYO18A MYRF
MYT1L MYZAP NAB2 NATD1 NDRG4 NFKBIA NLRP3 NPR2 OPRL1 OR2I1 OSBP2 OTOF OTUB2 OVGP1 P3H2 PCBP3 PDE4C PDZK1 PERM1 PGLYRP2 PHF11 PIGR PLA2G4C PLA2G4D PLEKHH1
PLET1 PLXNB1 PPP1R13B PRDM16 PROP1 PRSS23 PTGES PTGIS PTPRH PVALEF RAB36 RADIL RASGEF1B RCSD1 REN RET ROCK1P1 RP11-64C12.3 RPS6KA2 RPS6KL1 RTP5 RUFY4 SDS SEC31B SEPTIN4
SERINC2 SERPINA6 SH2B3 SLC17A9 SLC25A42 SLC2A14 SLC45A3 SLC6A3 SLCO2A1 SLCO2B1 SLCO4A1 SPIRE2 STAT5A SYT12 TACC2 TBC1D3P1 TBC1D3P2 TCF21 TERT TIMP3 TIPE3 TJP3 TMEM121B TMEM215 TMOD1
TNFRSF9 TNFSF14 TNIP3 TPD52L1 TPSP2 TRAF1 TRBV27 TRBVB TRIM62 TSPAN18 TUBA3D TUBA3E UBD UNC13A UPF1 VASN VWF WDR91 WDTC1 WNT9A ZCCHC24 ZNF114 ZNF276 ZSCAN2

Down-regulated or lower (250):
NREP, LURAP1L, IL18, CDH6, GP6, ENC1, SLC35F3, ZNF488, SCARB1, CCL2, NLN, DRAXIN, BZW2, SEMA3E, NTM, TMEM45A, MOB3B, DKC1, SRPX, NLE1, EARS2, KIAA1549L, MPP4, KRT80, CD1D,
EFR3B, GALNT14, SLC16A2, LIMCH1, RIN2, LARGE2, CMSS1, EFEMP1, SAMD4A, STK39, CAD, CTPS1, BCAT1, MTARC1, UCP2, NEFL, ZNRF3, PRDM11, TNNT2, QRFPR, SLC4A11, SFXN3, CTSC, NOG, RAP2B,
TGFBI, RASGRP1, SHISA9, ANXA1, NIBAN2, PODXL, RCAN2, PRELID3A, CHST6, HABP4, UNG, AHNAK2, GCSH, AMIGO2, PALD1, MMP1, RP11-229A12.2, PCDH7, KRT17, AMIGO1, PRAG1, ST6GALNAC5, PCLO, VIM, KAT2A,
F2R, KCNN4, SLC2A1, TRIM65, WNT10B, LTBP2, STEAP3, MANBA, CDC42EP3, RPP40, SH3KBP1, CMBL, L1CAM, SPTB, RASL10B, IFFO2, WDR4, FARSB, TRIM14, INPP4B, TOR3A, KRTAP2-3, TRABD2B, DDX31, GNAL,
CAVIN1, C1orf116, CCDC3, SCD5, EPHB2, PLD1, TNFRSF21, PHACTR3, LAYN, SERPINE1, CCN2, FAM81A, DCHS2, CDHR3, ERGIC1, AFAP1L1, LPCAT4, ADRB2, RP11-529A4.4, ZBED3, RUNX2, EMP1, SLC9A7, CYBRD1, FHOD1,
NAT10, KRT75, TWNK, CAV1, SYPL2, DHODH, HAPLN1, ELFN2, MARCHF4, SCLY, CDH2, MIMS2, RHOBTB1, SPTBN2, TMEM158, GSG1, LYPD1, SCARA3, VEGFC, TIMP2, PGM5, ZBED2, CSRP3, WT1, BCL2L1,
CAV2, GPR161, SDC1, PYGL, NF2, BATF2, FAXC, NOL6, DCAF4, RGMA, RUVBL1, SLC19A1, RHBDF2, ANXA4, NOP2, PDGFC, ADORA2B, CCN3, ATIC, ARL4C, DCBLD1, TMTC4, OR7E19P, NIFK, MISP,
YWHAH, NPAS3, ANXA3, COL13A1, CCNJL, ZBTB12, CCBE1, HHIP, SYTL2, KCNK10, ZNF853, RCAN3, RAB7B, RTL8B, CBX2, RAP1GAP2, ZNF512B, AREG, JADE1, TMEM97, TFAP4, DPYSL3, DUSP14, SCG5, PRR16,
PLAU, SH3TC2, GPRC5A, LRRN1, BDNF, IGFBP5, DACT1, CORO2B, NIPAL4, ACAT1, MMP24, LRRC8D, NPAS2, HMGA2, PAK1IP1, FJX1, ODC1, ENO2, ADRA1B, CAMKK1, NLRC5, ALDH1B1, MYBBP1A, CYFIP2, CPA4,
GPATCH4, CFAP58, CHRNB1, BMP5, TGFB2, MYC, ADGRL3, CORO2A, MYO5B, PATZ1, ANXA8L1, RIOX2, TTYH2, BCAR3, ANKRD1, POLR1G, KCTD15, FABP5, EPHB1, PRKAR1B, MYH16, RRS1, ROBO4, RPL13AP20, LCTL
